Organism: Homo sapiens
Source: Harmonizome dataset LINCS L1000 CMAP Signatures of Differentially Expressed Genes for Small Molecules
Set type: small molecule perturbation
Association: gene-small molecule associations by differential expression of gene following small molecule perturbation
Measurement: gene expression by L1000 assay

Increased expression (54):
- 1060P11.3
- ADD3 (adducin 3)
- ANK3 (ankyrin 3)
- ANXA1 (annexin A1)
- BNIP3L (BCL2 interacting protein 3 like)
- CBLB (Cbl proto-oncogene B)
- CBR3 (carbonyl reductase 3)
- CYTH1 (cytohesin 1)
- DHRS7 (dehydrogenase/reductase 7)
- FN1 (fibronectin 1)
- GABARAPL1 (GABA type A receptor associated protein like 1)
- GNG11 (G protein subunit gamma 11)
- GPR137B (G protein-coupled receptor 137B)
- GPX3 (glutathione peroxidase 3)
- GULP1 (GULP PTB domain containing engulfment adaptor 1)
- H2AC6 (H2A clustered histone 6)
- H2BC12 (H2B clustered histone 12)
- HBP1 (HMG-box transcription factor 1)
- HMOX1 (heme oxygenase 1)
- IGF2BP3 (insulin like growth factor 2 mRNA binding protein 3)
- IGHM (immunoglobulin heavy constant mu)
- IGL (immunoglobulin lambda locus)
- IL1R2 (interleukin 1 receptor type 2)
- JCHAIN (joining chain of multimeric IgA and IgM)
- KCNK1 (potassium two pore domain channel subfamily K member 1)
- KLF6 (KLF transcription factor 6)
- KLF9 (KLF transcription factor 9)
- KRT7 (keratin 7)
- LIMCH1 (LIM and calponin homology domains 1)
- LITAF (lipopolysaccharide induced TNF factor)
- LXN (latexin)
- MBP (myelin basic protein)
- MT1M (metallothionein 1M)
- NPC1 (NPC intracellular cholesterol transporter 1)
- NR3C1 (nuclear receptor subfamily 3 group C member 1)
- PDCD4 (programmed cell death 4)
- PLA2G2A (phospholipase A2 group IIA)
- PNMA2 (PNMA family member 2)
- RABGAP1L (RAB GTPase activating protein 1 like)
- RIOK3 (RIO kinase 3)
- RNASET2 (ribonuclease T2)
- RPS4Y1 (ribosomal protein S4 Y-linked 1)
- SKAP2 (src kinase associated phosphoprotein 2)
- SLC35F2 (solute carrier family 35 member F2)
- SOX4 (SRY-box transcription factor 4)
- SYNGR3 (synaptogyrin 3)
- TFPI (tissue factor pathway inhibitor)
- TFPI2 (tissue factor pathway inhibitor 2)
- TJP2 (tight junction protein 2)
- TM4SF1 (transmembrane 4 L six family member 1)
- TMT1A (thiol methyltransferase 1A)
- TSC22D3 (TSC22 domain family member 3)
- TUSC3 (tumor suppressor candidate 3)
- ZSCAN18 (zinc finger and SCAN domain containing 18)

Decreased expression (26):
- IL17RB (interleukin 17 receptor B)
- AQP3 (aquaporin 3 (Gill blood group))
- SLC1A3 (solute carrier family 1 member 3)
- CEACAM5 (CEA cell adhesion molecule 5)
- GLIPR1 (GLI pathogenesis related 1)
- FEN1 (flap structure-specific endonuclease 1)
- EDRF1 (erythroid differentiation regulatory factor 1)
- CHORDC1 (cysteine and histidine rich domain containing 1)
- CRABP2 (cellular retinoic acid binding protein 2)
- HSPA1A (heat shock protein family A (Hsp70) member 1A)
- PSTPIP2 (proline-serine-threonine phosphatase interacting protein 2)
- JMJD6 (jumonji domain containing 6, arginine demethylase and lysine hydroxylase)
- ZDHHC6 (zDHHC palmitoyltransferase 6)
- GBP1 (guanylate binding protein 1)
- PI3 (peptidase inhibitor 3)
- SRSF7 (serine and arginine rich splicing factor 7)
- LRIG1 (leucine rich repeats and immunoglobulin like domains 1)
- RAD51C (RAD51 paralog C)
- HPGD (15-hydroxyprostaglandin dehydrogenase)
- CDC25A (cell division cycle 25A)
- SERPINA1 (serpin family A member 1)
- GRIA2 (glutamate ionotropic receptor AMPA type subunit 2)
- FASTKD5 (FASTK mitochondrial RNA regulator 5)
- RRS1 (regulator of ribosome synthesis 1)
- SKP2 (S-phase kinase associated protein 2)
- LEF1 (lymphoid enhancer binding factor 1)

Set: BRD-K12184916_NVP-BEZ235_MCF10A_3_h_0.04_um
